Organism: Homo sapiens
Source: Enrichr library Sciplex Drug Perturbation Signatures 2025
Set type: genes differentially expressed after treatment with a drug or compound
Resource: https://jaspar.elixir.no/

Up-regulated or higher (500):
ST7L, ACACA, SRPK2, FASN, NPEPPS, THRAP3, MARK4, EVI5, KMT2C, RPL27A, UBP1, XPO1, PPP3CC, SPPL2A, LYRM4, CELSR2, PRKRIP1, HMOX2, H3C12, MGST3, TIMP1, LAMP2, HBA2, DNM2, SULF2,
NEK7, PMEPA1, NLK, NSD3, PLD3, BSG, NUCB1, RBM4, ELOVL5, HNRNPA2B1, RTTN, GPD2, ARK2N, IFT172, SLC19A1, LCOR, COL26A1, CFLAR, SPATS2, PUS7, OSBPL8, UBE2D2, NAB1, CPED1, NNT,
SNX6, MCM3AP, EIF4G3, SERPINA2, CENPE, NUP160, ARID4B, CHD4, SQSTM1, SEMA3C, LIMA1, EXO1, ZNF445, AUP1, COPA, STK38, TRPM7, NUP54, IMMT, SMURF2, KCNK1, ELAPOR2, NQO2, NCOR1, PEAK1,
BLVRB, POTEF, STK24, RAI14, NFAT5, IGF1R, CAPN7, ATP6V0D1, RHOC, LRBA, FAM149B1, P2RX1, TBC1D32, SYNRG, MAP4K5, SAMD4A, CEP104, MTPN, USP32, VCP, NABP1, VPS72, IPO7, ZC3H14, PRKN,
HELQ, DLGAP3, AKAP9, PRR14L, ERV3-1, HMBS, CPQ, ATP2B1, KANSL2, WDR45, MCU, FDPS, H2BC11, DPP8, TRIP12, NSUN4, CD46, USP34, NEIL3, QTMAN, HMGA1, TENM3, RSRC1, FKBP5, NCOA3,
RPAP2, PKM, CLSPN, PLEKHA5, DBF4, R3HCC1L, NUSAP1, MAGT1, USP9X, RBM6, FTL, GBE1, TRA2A, MTG2, ATP6V1A, UBE2L3, SDCCAG8, MBD5, ANAPC16, SYAP1, TOP6BL, CEP350, ZFC3H1, KCNC3, ERC1,
NRIP1, MAP3K14, ZKSCAN1, EIF3A, INVS, HAT1, NLRP1, TTC13, JAK1, MKNK1, KDM6A, GINS1, NONO, RAB11FIP1, UBAP2, ABHD3, MGA, FLNA, TUBA1C, TRPS1, TRIM33, SERP1, TRAPPC9, POU2F1, HMMR,
DHX29, CYTH1, VPS13C, PDE3B, FLOT1, GNG7, MTRES1, GMPR, GAPDH, CDC16, BCAS3, ANKRD13A, ADARB1, ZSWIM5, FCHO2, ADD1, HBG1, SYNJ1, YES1, OSBPL9, NKTR, ARHGAP18, CCDC88A, BCKDHB, BAZ2A,
EDEM3, PDSS2, SIRAL2, TCAIM, POLR3E, BCL2L13, HDGFL3, SAP130, PPP2R5A, SAMSN1, UBE4A, STRN, ASCC2, TTC21B, TNRC6B, INTS7, DNAJC1, KRT18, SEPTIN6, RANBP2, SON, GLCE, STT3B, PPP2R5C, RAPGEF2,
RAB10, RPS21, CCSER1, INSIG1, FANCI, H2BC8, PDS5A, PDCD6IP, LDHA, ABHD18, SLC25A37, PIKFYVE, STON2, AAK1, DMXL1, VRK1, STXBP1, OAZ1, FAM234A, AMBRA1, ATP11B, UCHL5, KIF20B, KRT19, TMEM41A,
GATAD2A, ZYG11B, ACTG1, EARS2, PRMT2, KRT8, PHF21A, PRR11, TNFRSF10B, ZMYND8, YPEL1, RNF43, YIPF4, EEIG2, DTL, CERS6, VPS39, GRIPAP1, TK1, FNBP1, PIGL, CSTF3, RORA, RIOK3, DENND4C,
RFC3, ATL2, RIOK1, PIEZO1, TANGO2, TUBB6, MMAB, H2BC5, TEAD1, RANBP10, TTC3, ZNFX1, SESN1, ASPM, TENM1, DNAH14, TFF1, APAF1, ZZZ3, UVRAG, SRP54, OTUD5, DTNB, PHF12, ATAD5,
WNK1, UIMC1, PSMA5, ATM, UBE2B, LDAH, RC3H2, CKAP5, FANCA, RHOBTB3, AHCYL2, TUT4, KAT2B, PABPC1, TMOD1, NUP133, KIAA0513, DIAPH1, ACYP2, LONRF2, TSC22D2, RAB1A, FNBP4, SMIM14, LASP1,
BCAP29, TPR, ZC3H13, PHF20, PTK2, ACSS2, FAM117A, CSPP1, ST3GAL5, MACO1, ASAP1, PPP1R10, XRRA1, SORT1, HERC2, SLC44A5, SLC2A3, BCL6, RALGAPB, VWDE, LLGL2, H1-10, EPB41L3, ARTN, LRCH3,
SPTAN1, HDAC2, PRKDC, MFGE8, IGF2R, MTHFR, TAF3, KAT6A, PEX6, PDE7A, HS2ST1, CCM2, MSMO1, CBFB, TBCK, TTC7A, DYNC1H1, NFATC3, KPNA6, EPB41, P4HA1, SRSF4, SPTBN1, TP63, ZBTB20,
PTTG1IP, ANO10, LOC112694756, TGFB1, H4C8, SMAD2, APPBP2, DHCR24, SNX4, GSK3B, GATAD2B, PI4KA, THOC2, CLINT1, CLTC, EIF4G2, PARD6B, ACAP2, EPS15, RSRP1, APLP2, DRC8, DENND6A, MAU2, HPS5,
RERE, MYCBP2, PAIP2, PRIM2, USP20, RC3H1, GOLGB1, NUDCD3, RDX, GIGYF2, MTR, TYW1B, PROS1, CERT1, ANKRD26, RPL35A, PCNT, SLC2A13, CASS4, TTBK2, IQGAP1, NUP58, LMBR1, SERPINB9, PCMT1,
RSPH3, RABGAP1L, EXOC6, PGK1, EP400, GLG1, BCL2L1, DPY19L1, CELF1, SMG9, SF3B1, CBX5, CFDP1, NSMCE2, CLASP1, MAPK8IP3, NCAPG2, MAPK1, MAN1A1, BSDC1, HIVEP3, HSDL2, ATP1B3, NCAPG, AFG2A,
PDZD8, WDR37, ENOX2, SSBP2, XPR1, HMBOX1, ACTR3B, CAVIN1, SNRPD3, LRRFIP2, AFF1, RNF138, CLTCL1, ITPR1, CAPZA2, CHST11, MPP2, RHEB, ABTB2, EIF3H, FBXL17, H2AC6, MARCHF3, DENND4A, SHLD2,
COP1, HSPA8, VGF, SCD, ARIH1, MRTFA, ERBIN, MIDN, ZER1, FBXL18, XPO5, TAPT1, CACUL1, KLHL8, EPHX2, EDC3, FANCL, ZSCAN5A, SPIRE1, MMGT1, TRNAU1AP, UPF1, ARL15, KDM4C, MALRD1

Down-regulated or lower (498):
AARS1, ABCA7, ABCC4, ABCF1, ABCF2, ABHD2, ACBD6, ACSL4, ACSM3, ACTR2, ACVR1, ADAMTS14, ADCY7, ADD3, ADGRB3, ADGRE2, ADGRE5, ADGRV1, ADNP, AFF4, AGAP3, AGO1, AGPAT3, AGPAT5, AGPS,
AHCTF1, AHI1, AIG1, AKAP8L, ALDH1A2, AMFR, ANAPC5, ANKFY1, ANP32B, ANTXR2, AP2B1, ARFGEF2, ARHGAP21, ARHGAP24, ARID2, ASH2L, ATAD1, ATAD2B, ATAD3A, ATF7IP2, ATP2A3, ATP2B4, ATXN7L1, AUH, B4GALT1,
BACH2, BAZ1A, BAZ2B, BCAT1, BICRAL, BIRC6, BLTP3A, BMP2K, BPTF, BRAF, CALN1, CALR, CANX, CAPZA1, CAPZB, CARD11, CARS1, CBFA2T3, CCNY, CD84, CDC14A, CDK13, CDK19, CDKAL1, CDYL,
CELF2, CENPK, CFH, CHD6, CHD9, CLIP1, CLPTM1, CMBL, CMIP, CMTM4, CNKSR3, CNOT2, COASY, COG5, COLGALT2, COMMD10, COMT, COX5A, CREB3L1, CREBBP, CRPPA, CTBP2, CTCF, CTDSPL2, CUL5,
CUX1, DCHS2, DCTN2, DDX39B, DDX56, DENND1B, DGCR8, DHRS3, DHX15, DIP2B, DLK1, DMD, DNAJC3, DNMT3B, DNPEP, DOCK11, DOCK2, DOCK8, DST, DYRK1A, ECE1, ECPAS, EDARADD, EIF1, EIF3I,
EIF4E, EIF4G1, ELOVL6, EMP3, ENO1, ENOSF1, ENPP3, EPRS1, ERI3, ESYT1, EXOC4, EZR, F2RL3, FAAP20, FAF1, FAF2, FAM13A, FAM171A1, FAM178B, FARS2, FASTKD1, FBXL13, FBXL20, FCGR2A, FDFT1,
FGF13, FHIT, FLNB, FNDC3B, FOSL1, FOXP1, GAB2, GALNT5, GAN, GART, GDNF, GFOD1, GFPT1, GLUL, GNAQ, GNPDA1, GOLGA2, GOLGA4, GOLT1A, GPATCH4, GPC5, GPR107, GRAP2, GRB10, GRIN2D,
GSE1, GTF2I, HDAC7, HEATR1, HECTD1, HERC1, HIP1, HIVEP1, HNRNPA3, HNRNPC, HNRNPF, HNRNPU, HP1BP3, HS3ST3A1, HSP90AA1, HSP90AB1, HSP90B1, HSPA5, HSPA9, HSPD1, HYOU1, IARS1, IBTK, IGF2BP2, IKZF1,
ILF3, IMMP2L, IQGAP2, JARID2, KANSL1, KAZN, KCNQ5, KCTD20, KHDC4, KIF2A, KIFAP3, KLHDC10, KMT2E, KPNB1, LAPTM5, LARP1, LARP4B, LARS1, LIN28B, LMO2, LONP1, LPIN2, LRP12, LRP5, LTBP1,
LYN, LYPLA1, LYRM7, MACC1, MAML2, MAP1B, MAP3K4, MAP3K5, MAPK6, MBNL2, MBOAT1, MBOAT2, MCFD2, MCM10, MECP2, MED13, MED13L, MED15, MEF2C, MEIS2, METTL16, MKLN1, MLLT10, MOB3B, MSN,
MTCH2, MTDH, MTHFD1L, MUSK, MYADM, MYB, MYDGF, MYO16, MYO3B, NAMPT, NAV1, NCALD, NCAM2, NDC1, NDUFAF6, NEB, NECTIN2, NEDD4, NEMF, NEMP1, NF1, NFE2L2, NFIA, NIBAN1, NMU,
NOL4L, NPAT, NR3C1, NRDC, NUFIP2, NUP107, NUP155, NUP214, OCIAD1, OGT, OPA3, OXCT1, P4HB, PA2G4, PAICS, PAN3, PARD3, PCDH9, PCED1B, PDXDC1, PFKFB3, PFKFB4, PFN1, PHF14, PHKB,
PICALM, PITPNM2, PLCB1, PLCD1, PLCL1, PLEC, PLOD1, PLOD3, POLR1A, POLR1D, PPARGC1B, PPM1E, PPP1CB, PPP1R9B, PPP2CB, PPP2R2D, PRAME, PRC1, PRELID2, PRKAR2B, PRKCB, PRKCSH, PRRC2A, PSMA1, PSMB5,
PSMD2, PTBP3, PTCD3, PTGFRN, PTH2R, PTPN1, PTPN12, PTPN7, PTPRC, PTPRJ, PUM2, RAB27A, RAB31, RAD51B, RASSF3, RBBP4, RBM15, RBM25, RBM41, RBMX, RCC2, REPS1, RFX7, RHOH, RICTOR,
RPL12, RPL19, RPL22, RPL23, RPL23A, RPL29, RPL34, RPLP0, RPLP2, RPN1, RPS10, RPS11, RPS18, RPS19, RPS3, RPS5, RPS8, RPTOR, RREB1, RUNX1, RYBP, SACK1A, SCAF8, SCAND3, SCN9A,
SDHA, SESN2, SETD5, SF3A3, SF3B2, SH2B3, SH3GL1, SIL1, SIPA1L1, SIPA1L3, SLA2, SLC10A7, SLC12A6, SLC16A1, SLC1A5, SLC25A13, SLC25A21, SLC38A1, SLC38A2, SLC39A11, SLC39A14, SLC3A2, SLC5A3, SLC6A6, SLC6A8,
SLC7A11, SMARCA2, SMARCA4, SMARCC1, SMIM44, SMYD3, SNX14, SNX29, SOX5, SOX6, SPIDR, SPTA1, SQLE, SRBD1, SRRM2, SSBP3, SSR1, SSR3, SSRP1, ST6GAL1, ST8SIA6, STAG2, STAT5B, STEAP1B, STRN3,
STXBP5, SUCLG2, SUPT3H, SYK, TAF1, TAF15, TALDO1, TANK, TAOK3, TASOR2, TBC1D5, TBCD, TBL1XR1, TCF7L2, TEC, TET1, TEX10, TFPI, TFR2, TFRC, THADA, TIMM23, TLE5, TLK1, TMEM117,
TMEM181, TMEM273, TMEM63A, TNFAIP8, TNIK, TNPO3, TPI1, TPST2, TRAK1, TRAPPC10, TRAPPC8, TRIM24, TRIM27, TSPAN14, TXNRD1, TYK2, UBE2G2, UBE2J2, UBE3C, UBE4B, UBR4, UNKL, USP24, UTRN, VAPA,
VCL, VHL, VIM, VPS54, WAC, WARS1, WASF2, WDR12, WDR44, XIAP, YIF1B, ZC3H12C, ZC3HAV1, ZC3HC1, ZCCHC7, ZDHHC14, ZEB2, ZFAND3, ZFPM1, ZFPM2, ZNF148, ZNF609, ZNF644

Gene list: K562 PFI-1 1ΜM 24H
